# BRD-K51805276_-666_MCF7_6.0_h_10.0_um

Organism: Homo sapiens
Source: Harmonizome dataset LINCS L1000 CMAP Signatures of Differentially Expressed Genes for Small Molecules
Set type: small molecule perturbation
Association: gene-small molecule associations by differential expression of gene following small molecule perturbation
Measurement: gene expression by L1000 assay

Increased expression (10):
- 1060P11.3
- ACP3 (acid phosphatase 3)
- ALOX5 (arachidonate 5-lipoxygenase)
- ATG3 (autophagy related 3)
- KRT15 (keratin 15)
- LAMP2 (lysosome associated membrane protein 2)
- LXN (latexin)
- NRGN (neurogranin)
- PLAGL1 (PLAG1 like zinc finger 1)
- TNFSF10 (TNF superfamily member 10)

Decreased expression (9):
ABLIM1 SORL1 IL7R CES1 NYNRIN MXRA7 ERBB2 COL2A1 GPC3
